# CPC006 PC3 24H-retinoic acid-40.0

Organism: Homo sapiens
Source: Enrichr library LINCS L1000 Chem Pert
Set type: genes differentially expressed after treatment with a drug or compound
Resource: https://clue.io/

Up-regulated or higher (17):
- IPO7 (importin 7)
- C6orf62 (chromosome 6 open reading frame 62)
- ST6GAL1 (ST6 beta-galactoside alpha-2,6-sialyltransferase 1)
- PAIP1 (poly(A) binding protein interacting protein 1)
- ANKRD12 (ankyrin repeat domain 12)
- ATP6V0C (ATPase H+ transporting V0 subunit c)
- NBR1 (NBR1 autophagy cargo receptor)
- CD81 (CD81 molecule)
- CLN3 (CLN3 lysosomal/endosomal transmembrane protein, battenin)
- AKT1 (AKT serine/threonine kinase 1)
- CRTC3 (CREB regulated transcription coactivator 3)
- ZNF148 (zinc finger protein 148)
- CD7 (CD7 molecule)
- PTK2B (protein tyrosine kinase 2 beta)
- NR4A3 (nuclear receptor subfamily 4 group A member 3)
- CASKIN2 (CASK interacting protein 2)
- EP300 (EP300 lysine acetyltransferase)

Down-regulated or lower (13):
ABCA5 ABCA6 AMACR AURKA CCL18 CEP68 CLINT1 CLU DHRS2 ENSA GAPDH GARRE1 HFE
